Organism: Rattus norvegicus
Source: Enrichr library TG GATES 2020
Set type: genes differentially expressed in rat or human cells and tissues after a compound
Resource: https://toxico.nibiohn.go.jp/english/

Genes (212):
Nup58, Efna5, Nf1, Rraga, Vegp2, P3h3, Hyls1, Ero1a, Ppp1r3b, Wipi1, Tbx3, Foxp1, Cyp7a1, Junb, Prkab1, Pdzrn3, Impa2, Cyb561, Myl9, IRGM1, Ccdc86, Klf6, Spidr, Gpm6a, Ppp1r10,
Cep152, LOC501038, Slc25a37, P2ry2, Nectin2, S1pr2, Slc22a23, Apol9a, Nr1d2, Cxcl1, Icam1, Erbb3, Igfals, Palm2akap2, Akr7a3, Gmfg, Tat, Susd4, Pdk1, Lyar, Snrpb2, Hykk, Fcgbpl1, Casq1, Exoc1,
Kiaa0232, Ndufaf4, Gpr137b, Tfrc, Nt5e, RBM12B1, LOC102550354, Prox1, Zfp207, Usf2, Snx21, Stk40, Pnpla8, Arrdc3, LOC102548472, Anxa7, Syt5, Sox15, Ankrd27, Lao1, Sbk1, Gnl3, Pts, Cers6, Ddx10,
Slc16a1, Nr1i3, Kiaa1671, Inhbe, Ark2c, Xiap, Nr1h4, Zfyve1, Larp1, Kcnk5, Kif12, Coq10b, Ednra, Pcsk9, Fads2, Mfhas1, Pinx1, Zfp213, LOC102546943, Ppan, Miox, Mt2, Acot12, Ift38, Csnk1e,
Nr1d1, Crb3, Sgk1, Cebpz, Sh3bp5, Mlh1, Rab30, Dock8, Cnppd1, Arhgef10l, Slc25a25, Slc1a2, Metap1d, Sfmbt2, Glyatl2, Bpifa2f, Lcn2, Il2rg, Sftpb, Mettl15, Skil, ALDR5, Cc2d2a, LOC102552530, Pcmtd2,
Nipal2, RT1-T24-4, Wnt2, Tom1l2, Cldn25, Lyz2, Ier3, LOC102555400, Git2, Ddhd1, Luc7l1, Tnfrsf1b, Ptpn21, Nol12, Stc1, Tpcn2, Gnb3, Etv6, Usp38, Mrnip, Flywch1, R3hdm2, Adh4, Adipor2, Trmt61a,
Hacl1, Tuba4a, Wtip, Gabbr1, Lpin2, Rgs17, Tsc22d1, Akap8l, Epha2, Trpv1, Phtf2, Pdgfrb, Hrh4, Tceal9, Foxj2, Ociad2, Rit2, Sqor, Phlda3, Parva, Dusp6, Fnip1, Crybg2, Als2cl, Slc34a2,
Meox2, Etv3, Pcp4, LOC100912167, Son, Crhr2, Galnt18, Ddx5, Nolc1, Stx4, Cidea, Ubxn8, Pheta1, Acly, Ccn4, Noct, Rbm39, Cdkn2aip, Klhl24, Casc3, Lrp5, Ifit2, Il6r, Kif1a, Rnf126,
LOC102555617, Hsd3b7, Foxa3, Nop58, Vps39, Rnpc3, Ankrd60, Flcn, Ccng2, Rnf144b, LOC102554026, Tifa

Gene list: 24hr moxisylyte
